Gene set: Methyl aminolevulinate (hydrochloride)_A-427
Species: Homo sapiens
Database: Harmonizome dataset Tahoe Therapeutics Tahoe 100M Perturbation Atlas
Description: Methyl aminolevulinate (hydrochloride) perturbation in A-427 cell line (Tahoe Therapeutics)
Set type: drug perturbation
Association: gene-drug perturbation associations by differential expression of gene following drug perturbation
Measurement: gene expression by RNA-seq

Increased expression (100):
- AREG (amphiregulin)
- TMEM41B (transmembrane protein 41B)
- TXNRD1 (thioredoxin reductase 1)
- ECT2 (epithelial cell transforming 2)
- KIF5B (kinesin family member 5B)
- ITGB1 (integrin subunit beta 1)
- OXR1 (oxidation resistance 1)
- ZBTB20 (zinc finger and BTB domain containing 20)
- EGLN1 (egl-9 family hypoxia inducible factor 1)
- YBX1 (Y-box binding protein 1)
- NCEH1 (neutral cholesterol ester hydrolase 1)
- RTN4 (reticulon 4)
- PNN (pinin, desmosome associated protein)
- CEP95 (centrosomal protein 95)
- CRIM1 (cysteine rich transmembrane BMP regulator 1)
- RIMKLB (ribosomal modification protein rimK like family member B)
- EEF2 (eukaryotic translation elongation factor 2)
- ATP11A (ATPase phospholipid transporting 11A)
- VCL (vinculin)
- PABPC1 (poly(A) binding protein cytoplasmic 1)
- WDR43 (WD repeat domain 43)
- TPR (translocated promoter region, nuclear basket protein)
- DCBLD2 (discoidin, CUB and LCCL domain containing 2)
- ANKRD36 (ankyrin repeat domain 36)
- MIS18BP1 (MIS18 binding protein 1)
- CHD1 (chromodomain helicase DNA binding protein 1)
- ADAM17 (ADAM metallopeptidase domain 17)
- NPM1 (nucleophosmin 1)
- MAP3K14 (mitogen-activated protein kinase kinase kinase 14)
- GABARAPL1 (GABA type A receptor associated protein like 1)
- MKI67 (marker of proliferation Ki-67)
- RB1CC1 (RB1 inducible coiled-coil 1)
- CELF2 (CUGBP Elav-like family member 2)
- SLC49A4 (solute carrier family 49 member 4)
- TNPO1 (transportin 1)
- DDB2 (damage specific DNA binding protein 2)
- SPRED2 (sprouty related EVH1 domain containing 2)
- CPOX (coproporphyrinogen oxidase)
- BIRC2 (baculoviral IAP repeat containing 2)
- CRISPLD1 (cysteine rich secretory protein LCCL domain containing 1)
- KLC1 (kinesin light chain 1)
- CCNL1 (cyclin L1)
- UAP1 (UDP-N-acetylglucosamine pyrophosphorylase 1)
- ETNK1 (ethanolamine kinase 1)
- PPP2R2A (protein phosphatase 2 regulatory subunit Balpha)
- CEP192 (centrosomal protein 192)
- ARL5B (ARF like GTPase 5B)
- ANKUB1 (ankyrin repeat and ubiquitin domain containing 1)
- ADGRG6 (adhesion G protein-coupled receptor G6)
- AFG3L2 (AFG3 like matrix AAA peptidase subunit 2)
- TOP2B (DNA topoisomerase II beta)
- NLN (neurolysin)
- SSRP1 (structure specific recognition protein 1)
- PRKCI (protein kinase C iota)
- CEP70 (centrosomal protein 70)
- TAF15 (TATA-box binding protein associated factor 15)
- TIGAR (TP53 induced glycolysis regulatory phosphatase)
- LUC7L3 (LUC7 like 3 pre-mRNA splicing factor)
- PDE4B (phosphodiesterase 4B)
- SBF2 (SET binding factor 2)
- THOC1 (THO complex subunit 1)
- FTH1 (ferritin heavy chain 1)
- KPNA1 (karyopherin subunit alpha 1)
- RPL26 (ribosomal protein L26)
- SP3 (Sp3 transcription factor)
- AKAP9 (A-kinase anchoring protein 9)
- NEK7 (NIMA related kinase 7)
- TOP2A (DNA topoisomerase II alpha)
- BRWD1 (bromodomain and WD repeat domain containing 1)
- YME1L1 (YME1 like 1 ATPase)
- NCAPD2 (non-SMC condensin I complex subunit D2)
- RPS18 (ribosomal protein S18)
- PNISR (PNN interacting serine and arginine rich protein)
- HSPA4 (heat shock protein family A (Hsp70) member 4)
- THOC2 (THO complex subunit 2)
- EEF1A1 (eukaryotic translation elongation factor 1 alpha 1)
- ATAD2B (ATPase family AAA domain containing 2B)
- BARD1 (BRCA1 associated RING domain 1)
- PTMS (parathymosin)
- STARD4 (StAR related lipid transfer domain containing 4)
- UIMC1 (ubiquitin interaction motif containing 1)
- EIF3A (eukaryotic translation initiation factor 3 subunit A)
- PCM1 (pericentriolar material 1)
- SREK1 (splicing regulatory glutamic acid and lysine rich protein 1)
- BIRC3 (baculoviral IAP repeat containing 3)
- MICU3 (mitochondrial calcium uptake 3)
- DLGAP5 (DLG associated protein 5)
- MPG (N-methylpurine DNA glycosylase)
- UBP1 (upstream binding protein 1)
- WRN (WRN RecQ like helicase)
- CENPF (centromere protein F)
- RBM25 (RNA binding motif protein 25)
- CASC3 (CASC3 exon junction complex subunit)
- KPNA4 (karyopherin subunit alpha 4)
- DIAPH1 (diaphanous related formin 1)
- PTBP3 (polypyrimidine tract binding protein 3)
- ETV5 (ETS variant transcription factor 5)
- BOD1L1 (biorientation of chromosomes in cell division 1 like 1)
- CDCA2 (cell division cycle associated 2)
- EIF4B (eukaryotic translation initiation factor 4B)

Decreased expression (100):
- NLGN1 (neuroligin 1)
- SCD (stearoyl-CoA desaturase)
- GAPDH (glyceraldehyde-3-phosphate dehydrogenase)
- SEMA3A (semaphorin 3A)
- HSP90AA1 (heat shock protein 90 alpha family class A member 1)
- HMGA2 (high mobility group AT-hook 2)
- PCDH7 (protocadherin 7)
- EHBP1 (EH domain binding protein 1)
- ACTG1 (actin gamma 1)
- ROBO2 (roundabout guidance receptor 2)
- PITPNC1 (phosphatidylinositol transfer protein cytoplasmic 1)
- ERO1A (endoplasmic reticulum oxidoreductase 1 alpha)
- HSP90B1 (heat shock protein 90 beta family member 1)
- RAB7A (RAB7A, member RAS oncogene family)
- TMSB10 (thymosin beta 10)
- ASPH (aspartate beta-hydroxylase)
- NHSL1 (NHS like 1)
- SEMA3C (semaphorin 3C)
- LRRTM4 (leucine rich repeat transmembrane neuronal 4)
- VTI1A (vesicle transport through interaction with t-SNAREs 1A)
- HSPD1 (heat shock protein family D (Hsp60) member 1)
- RASAL2 (RAS protein activator like 2)
- NAP1L1 (nucleosome assembly protein 1 like 1)
- ADIPOR2 (adiponectin receptor 2)
- INTS6 (integrator complex subunit 6)
- HSPA5 (heat shock protein family A (Hsp70) member 5)
- PCDH9 (protocadherin 9)
- MACF1 (microtubule actin crosslinking factor 1)
- TPT1 (tumor protein, translationally-controlled 1)
- CUX1 (cut like homeobox 1)
- ANXA1 (annexin A1)
- VIM (vimentin)
- TBL1XR1 (TBL1X/Y related 1)
- YAP1 (Yes1 associated transcriptional regulator)
- PTMA (prothymosin alpha)
- TAS2R14 (taste 2 receptor member 14)
- ZNF804A (zinc finger protein 804A)
- RIMS2 (regulating synaptic membrane exocytosis 2)
- HSP90AB1 (heat shock protein 90 alpha family class B member 1)
- DIP2B (DIP2 acetate--CoA ligase B (putative))
- ERC1 (ELKS/RAB6-interacting/CAST family member 1)
- CANX (calnexin)
- EGR1 (early growth response 1)
- GNB1 (G protein subunit beta 1)
- HDAC9 (histone deacetylase 9)
- HMGA1 (high mobility group AT-hook 1)
- IMMP2L (inner mitochondrial membrane peptidase subunit 2)
- DST (dystonin)
- HSPB1 (heat shock protein family B (small) member 1)
- DTNA (dystrobrevin alpha)
- SERPINB2 (serpin family B member 2)
- LRRC23 (leucine rich repeat containing 23)
- PGK1 (phosphoglycerate kinase 1)
- L3MBTL4 (L3MBTL histone methyl-lysine binding protein 4)
- PDE4D (phosphodiesterase 4D)
- EIF4G3 (eukaryotic translation initiation factor 4 gamma 3)
- ZSWIM6 (zinc finger SWIM-type containing 6)
- MSRB3 (methionine sulfoxide reductase B3)
- AGAP1 (ArfGAP with GTPase domain, ankyrin repeat and PH domain 1)
- USP34 (ubiquitin specific peptidase 34)
- CALR (calreticulin)
- KCNQ5 (potassium voltage-gated channel subfamily Q member 5)
- TPI1 (triosephosphate isomerase 1)
- TFPI (tissue factor pathway inhibitor)
- S100A10 (S100 calcium binding protein A10)
- LDHA (lactate dehydrogenase A)
- IGF2BP3 (insulin like growth factor 2 mRNA binding protein 3)
- GNAS (GNAS complex locus)
- SYT1 (synaptotagmin 1)
- LPP (LIM domain containing preferred translocation partner in lipoma)
- FSTL5 (follistatin like 5)
- JMJD1C (jumonji domain containing 1C)
- HERC4 (HECT and RLD domain containing E3 ubiquitin protein ligase 4)
- P4HB (prolyl 4-hydroxylase subunit beta)
- CCND1 (cyclin D1)
- DENND5A (DENN domain containing 5A)
- VDAC1 (voltage dependent anion channel 1)
- SPDYA (speedy/RINGO cell cycle regulator family member A)
- DNAJA1 (DnaJ heat shock protein family (Hsp40) member A1)
- PTGES3 (prostaglandin E synthase 3)
- IFIH1 (interferon induced with helicase C domain 1)
- RERE (arginine-glutamic acid dipeptide repeats)
- SUPT3H (SPT3 homolog, SAGA and STAGA complex component)
- CSMD3 (CUB and Sushi multiple domains 3)
- SLC7A11 (solute carrier family 7 member 11)
- ANKRD17 (ankyrin repeat domain 17)
- TRIO (trio Rho guanine nucleotide exchange factor)
- AFF4 (ALF transcription elongation factor 4)
- ARID1B (AT-rich interaction domain 1B)
- HSPH1 (heat shock protein family H (Hsp110) member 1)
- ASXL2 (ASXL transcriptional regulator 2)
- TUBA1B (tubulin alpha 1b)
- SIPA1L1 (signal induced proliferation associated 1 like 1)
- ANKS1B (ankyrin repeat and sterile alpha motif domain containing 1B)
- TPM4 (tropomyosin 4)
- NEBL (nebulette)
- RAB1A (RAB1A, member RAS oncogene family)
- CDH12 (cadherin 12)
- CMIP (c-Maf inducing protein)
- KSR2 (kinase suppressor of ras 2)
